# BRD-A69097282

Organism: Homo sapiens
Source: Harmonizome dataset LINCS L1000 CMAP Chemical Perturbation Consensus Signatures
Set type: small molecule perturbation
Association: gene-small molecule associations by differential expression of gene following small molecule perturbation
Measurement: gene expression by L1000 assay

Increased expression (296):
MCRS1, ROR2, DHX58, KLHL22, TRIM45, PLP2, CD63, PAFAH2, NPBWR2, H4C7, TRMU, TBX1, GUCY1B2, AP4M1, ZNF785, ZNF205-AS1, HYI, ZNF771, TXNRD3, ADAT1, G6PC3, COL9A3, RRP7A, EFNA4, S1PR5,
CYB561D2, SMG9, ZNF440, TYMP, FBXL15, SSTR1, THAP7, TRPM8, STARD3, SLC25A1, MLN, NPPC, PRDM13, TCIRG1, SLC16A6, AMHR2, TRMT2A, NFIB, PGPEP1, KRTAP2-4, TKFC, PPIEL, SLC25A10, LMF2, LHX2,
RORC, MDK, HTR1A, RPL13P5, CIDEA, PLA2G7, LORICRIN, PEX2, FGF3, MCHR1, H2AC13, TP53AIP1, SLC2A11, CST6, MZT2A, IL17RC, PPIL2, OCM2, TXNRD2, ZNF76, CBX8, FZD2, SUSD5, DLX4, DUS2,
DNPH1, GPS1, HTR1D, PTPN18, EVA1B, GSTT1, IPO8, CRYBA1, PPCS, HSF4, ADAM11, BCL7C, PIDD1, CABP5, BCKDK, ACADVL, IKBKE, SLC25A42, SMO, GPRC5B, SLC6A7, THBS3, H2AC14, ZNF180, BTD,
BTBD18, STK39, ILKAP, CACNA1E, FOXC2, B3GALT5, OGDH, GNG13, IGFLR1, KIR3DL1, C1QL1, WNT11, TBC1D30, CIB2, SMARCB1, MAP3K3, PVT1, POLA2, ABCD1, MYBL1, DSC1, GBA1LP, CDK3, ACVRL1, MRPL41,
ARNT2, RHOC, TRADD, ZNF3, CDKN2C, KRT85, POLM, NXPH3, AKR7A3, PSMB8, OAZ3, MXD4, H2AC18, COQ6, PDC, HIRIP3, ACSM1, KCNE1, EIF4A1, RHOT2, OSBPL7, TLX3, FKBP10, HEXA-AS1, SLC39A1,
MAPK11, IFI35, ALPI, SLC15A1, COL9A1, DGKQ, FSHR, CRHR2, FGF5, KRTAP1-3, OXLD1, RTEL1, DNAJC17, TBC1D22A, SMPD2, GUCY2D, EN2, EDN3, HESX1, NEUROG3, SORCS3, NDUFAF3, IRX4, PTPRF, H4C1,
NBR2, RPS6KA6, THRB, TMEM223, INSL6, TCF25, OSBP2, CALML5, SYNGR4, CAMK1, DOT1L, POM121L2, AZGP1, THOC5, NECAB3, CITED1, KIR2DL4, HSD17B2, CABIN1, TTC21B, SDHA, GTF2H4, ACADS, TIMP2, LYPLA2,
CIAO3, C6orf15, FLOT2, CST5, RAD54L2, FAM86C1P, UBIAD1, PPP1R37, SBSPON, SNX29, ACSF2, REX1BD, BAG1, MED15, GPR15, FGF20, KCNK13, TTC12, CPS1, ARSA, DCHS2, ASB4, TEX28, ZNF221, DIPK2B,
RFWD3, NPFFR1, KIRREL1, BAIAP2, ZNF343, COASY, LCAT, GJA3, ASPSCR1, PSPN, ADGRL3, PHKA1, PEX11A, CYP2U1, ZSCAN2, NAP1L4, ABO, JPH2, MARK2, NFIC, ANKLE2, ASB8, ANKMY1, MTG1, WDR46,
NAGPA, EYA4, RNF24, ZNF701, PRLH, GPAA1, KIAA0753, CLDN11, SECTM1, PAGE1, HTR1B, ATP13A1, CCDC170, SEC14L1P1, ABCA12, CNTN5, FLVCR2, SHTN1, SLC8A1, CUL9, LANCL2, ALX4, TEX264, ZNF391, TRABD,
SLC7A4, MGMT, PHF10, KLHDC4, ACKR4, AUP1, ABHD11, OGFOD3, SLC6A20, ANG, TAS2R13, LY6E, NUDT18, WNT3, POLR1E, CLEC10A, MKS1, GUSB, FGF2, SNTA1, EPHB4

Decreased expression (174):
SEM1 FBXO34 AGTPBP1 GFPT1 CLINT1 ARID4A OXSR1 NINJ2 TBC1D4 ARID3B DLGAP5 EDEM3 AREG KIF3C JCAD GUCY1B1 ANKRD46 RGN MAPK6 RPL7A NPY VPS8 C9orf78 TLN2 STK17B
CFL1 MYL7 USP32P2 PPIA NSD3 SPIN1 ST3GAL6 PLS1 KIAA0586 PRRC1 MTERF1 CRISPLD2 SH3YL1 TSPYL5 ARID3A MPP1 DOK4 ASNS PHACTR1 NFAT5 GLS MFHAS1 P2RX1 RCHY1 STMN2
HSPA13 KHDRBS3 CDYL RAP2A TRIM24 LMCD1 RNF44 TMED5 ELMO1 TMEM260 SCFD1 SNX24 MCFD2 B3GNT2 HIPK1 ATP6V0A2 USP8 TNFAIP6 STRN3 TCEAL4 ANKS1A CLDN16 ADA TSLIG3A RPS7
DGKI NT5C2 FAM30A KIFAP3 IQCB1 ABI1 CLDN10 ABCB6 DENND5A SVIL SMIM7 RPS14 JAG1 TXNRD1 ARHGAP26 SLC9A6 STAM WASF1 MAN1A1 ZNF124 PELI2 INTS12 TTC13 ALOX5AP MZB1
GSTA4 RPS21 GOLPH3L OSBPL9 TLR7 CCL11 FBXL4 HAND1 EHD4 YARS1 MXD1 YES1 N4BP1 KMT5B PLPBP SERPINB1 IFRD1 RPS24 RPS10 SCN3A RIOK3 ZFYVE26 SLC43A1 SAMSN1 PRPF38B
CMAHP SYCP1 ENC1 FPR1 CREB3L1 TAC3 CSNK1G3 OLFML3 CEP43 PGM3 ZBTB43 MORF4L2 COX7A2L LAMC1 FOLR1 CD69 BMP2K APBB1IP PJA2 GALK2 MOAP1 RAB1A MBNL3 GPR183 CUL2
DNAJC6 PAPOLA ATP8A1 C1GALT1 PIK3CG STRAP YPEL5 PTPRN TMCC2 EPS15 SLC2A3 LRRC59 SNAPC1 P4HA2 PDGFRA GCNT1 GNG7 RNF11 PLAGL2 DOK5 USO1 INS BTK RDH11
